DY 131
Homo sapiens, Harmonizome dataset DeepCoverMOA Drug Mechanisms of Action

Link: https://pubchem.ncbi.nlm.nih.gov/compound/5497124
Set type: drug perturbation
Association: gene-small molecule associations by differential expression of gene following small molecule perturbation
Measurement: protein expression by mass spectrometry

High expression (99):
SLC6A8, HSP90AB4P, CDKN1A, SGSH, NCOA4, MDM2, PKHD1, PDGFC, CCND1, FAS, UNC13D, ADIPOR1, DNAJC25, GRAMD2A, PDE8A, ZNF711, RETSAT, TANGO2, SLC25A46, DDB2, TNFRSF10B, TP53, KLHL25, SMOX, RABAC1,
NUDT8, CDX2, TACSTD2, SERPINB5, MT-CO1, SEMA7A, SGCB, SLC25A52, MSRB2, DTNB, HACD1, CLDN3, IREB2, COBL, PCBD1, OTUB2, ITFG1, ZNF729, RHOA, TRHDE, PRXL2A, IRAK2, PSIP1, CTDSPL, PLK2,
SESN1, PPM1D, CPA4, NLRP1, NRBF2, TP73, SMTN, SMIM12, COX16, IGFBP2, MMACHC, POLH, PTBP2, SBNO2, RRM2B, ZBED2, DAP, NOPCHAP1, BDNF, ATP8B3, SUSD2, SLC38A2, MLH3, GDF15, B4GALNT1,
C12orf60, DNAJC14, PHLPP2, FXN, MAPRE3, NEU3, SLC67A1, FAT3, JUN, ABCB1, AGFG2, BTBD9, SPEG, TIMP1, UCHL5, TP53I3, MTG1, GOLGA4, PRKAB2, PPFIA3, DEGS1, DKK1, FBXL6, BORCS6

Low expression (100):
- STK17A (serine/threonine kinase 17a)
- OSGIN1 (oxidative stress induced growth inhibitor 1)
- TMEM67 (transmembrane protein 67)
- BRF2 (BRF2 general transcription factor IIIB subunit)
- HMGCR (3-hydroxy-3-methylglutaryl-CoA reductase)
- TTLL4 (tubulin tyrosine ligase like 4)
- ZNF22 (zinc finger protein 22)
- TSPAN15 (tetraspanin 15)
- TRIM8 (tripartite motif containing 8)
- FAM241B (family with sequence similarity 241 member B)
- KLF13 (KLF transcription factor 13)
- BSDC1 (BSD domain containing 1)
- MYORG (myogenesis regulating glycosidase)
- TMEM101 (transmembrane protein 101)
- SGMS2 (sphingomyelin synthase 2)
- PLEKHH2 (pleckstrin homology, MyTH4 and FERM domain containing H2)
- IER5L (immediate early response 5 like)
- RAPGEF2 (Rap guanine nucleotide exchange factor 2)
- KMT2B (lysine methyltransferase 2B)
- RWDD1 (RWD domain containing 1)
- TAF1A (TATA-box binding protein associated factor, RNA polymerase I subunit A)
- RHOF (ras homolog family member F, filopodia associated)
- ZKSCAN3 (zinc finger with KRAB and SCAN domains 3)
- ZNF286B (zinc finger protein 286B (pseudogene))
- C6orf47 (chromosome 6 open reading frame 47)
- KLHL15 (kelch like family member 15)
- PLA2G4B (phospholipase A2 group IVB)
- NR4A1 (nuclear receptor subfamily 4 group A member 1)
- RASAL1 (RAS protein activator like 1)
- ALDH3B1 (aldehyde dehydrogenase 3 family member B1)
- TAFAZZIN (tafazzin, phospholipid-lysophospholipid transacylase)
- ZSWIM8 (zinc finger SWIM-type containing 8)
- RPP25 (ribonuclease P/MRP subunit p25)
- CDC25A (cell division cycle 25A)
- TRIM5 (tripartite motif containing 5)
- FDFT1 (farnesyl-diphosphate farnesyltransferase 1)
- NTHL1 (nth like DNA glycosylase 1)
- RAC3 (Rac family small GTPase 3)
- MRC2 (mannose receptor C-type 2)
- MSMO1 (methylsterol monooxygenase 1)
- ENO1 (enolase 1)
- TIMM8B (translocase of inner mitochondrial membrane 8 homolog B)
- FBXW5 (F-box and WD repeat domain containing 5)
- LTO1 (LTO1 maturation factor of ABCE1)
- ABAT (4-aminobutyrate aminotransferase)
- TMLHE (trimethyllysine hydroxylase, epsilon)
- EMB (embigin)
- RAP1GAP2 (RAP1 GTPase activating protein 2)
- CDKN1B (cyclin dependent kinase inhibitor 1B)
- MON1B (MON1 vesicular trafficking associated B)
- CCNE2 (cyclin E2)
- LAMA5 (laminin subunit alpha 5)
- SLC7A11 (solute carrier family 7 member 11)
- FYTTD1 (forty-two-three domain containing 1)
- GAB1 (GRB2 associated binding protein 1)
- BRD3 (bromodomain containing 3)
- CCDC150 (coiled-coil domain containing 150)
- WSB1 (WD repeat and SOCS box containing 1)
- RBM41 (RNA binding motif protein 41)
- ESRRA (estrogen related receptor alpha)
- AP1S2 (adaptor related protein complex 1 subunit sigma 2)
- NIBAN1 (niban apoptosis regulator 1)
- BBS1 (Bardet-Biedl syndrome 1)
- RGN (regucalcin)
- WSB2 (WD repeat and SOCS box containing 2)
- SLC35C1 (solute carrier family 35 member C1)
- KCTD14 (potassium channel tetramerization domain containing 14)
- ZNF761 (zinc finger protein 761)
- FMNL1 (formin like 1)
- RAP1GAP (RAP1 GTPase activating protein)
- PRODH (proline dehydrogenase 1)
- SLC38A12 (solute carrier family 38 member 12)
- PSAT1 (phosphoserine aminotransferase 1)
- XYLT2 (xylosyltransferase 2)
- MUTYH (mutY DNA glycosylase)
- PLAUR (plasminogen activator, urokinase receptor)
- GNB5 (G protein subunit beta 5)
- ACTBL2 (actin beta like 2)
- SFXN5 (sideroflexin 5)
- AMPD1 (adenosine monophosphate deaminase 1)
- IQCJ-SCHIP1 (IQCJ-SCHIP1 readthrough)
- RAB20 (RAB20, member RAS oncogene family)
- MEAF6 (MYST/Esa1 associated factor 6)
- CDT1 (chromatin licensing and DNA replication factor 1)
- RASSF3 (Ras association domain family member 3)
- SEL1L3 (SEL1L family member 3)
- METTL9 (methyltransferase 9, His-X-His N1(pi)-histidine)
- EXO1 (exonuclease 1)
- RBM47 (RNA binding motif protein 47)
- SORBS1 (sorbin and SH3 domain containing 1)
- ENPP4 (ectonucleotide pyrophosphatase/phosphodiesterase 4)
- SORT1 (sortilin 1)
- HHEX (hematopoietically expressed homeobox)
- MPHOSPH9 (M-phase phosphoprotein 9)
- SC5D (sterol-C5-desaturase)
- PLD1 (phospholipase D1)
- RLF (RLF zinc finger)
- TNFRSF1A (TNF receptor superfamily member 1A)
- MRFAP1 (Morf4 family associated protein 1)
- DTL (denticleless E3 ubiquitin protein ligase adapter)
